Organism: Homo sapiens
Source: Harmonizome dataset Tahoe Therapeutics Tahoe 100M Perturbation Atlas
Set type: drug perturbation
Association: gene-drug perturbation associations by differential expression of gene following drug perturbation
Measurement: gene expression by RNA-seq

Increased expression (100):
IGFBP3 COL6A3 HSP90B1 TRIO MYH9 SPOCK1 CADM1 FNDC3B VEGFA KCNMA1 PLOD2 HIVEP2 UBR5 GBE1 SOD2 FBN1 PDE10A PPP1R15A JARID2 NAV2 AHNAK COL5A1 CXCL8 CDH13 SLC5A3
CANX HSPA5 NPM1 ANKRD11 GOLGB1 COPA TTC3 ESYT2 PDIA6 RUNX1 FMNL2 COL7A1 CCNY HOOK2 PTK2 SUCO PICALM ANXA1 HYOU1 PLEC FNIP1 MACF1 BRD2 SFPQ ERO1A
ZSWIM6 SPTBN1 SPAG9 APP NAMPT PPP6R3 HILPDA CAMTA1 ERRFI1 DYRK1A EFNA5 GFPT1 TNS1 CHD1 MMAB PDIA5 QKI NBAS KMT2C FGFR1 EGFR MRTFA ECPAS PDIA3 LPP
CLINT1 DOCK7 UBR4 GOLGA4 SQSTM1 IARS1 SND1 CD109 PTPRM GNAI3 EIF2AK3 ADAM17 HELZ RABGEF1 KHDRBS3 TRA2A SMG1 RND3 KDM2A TENT4A EEF1A1 EEF2 RLF CTBP2 FAM13A

Decreased expression (100):
- VIM (vimentin)
- GAPDH (glyceraldehyde-3-phosphate dehydrogenase)
- COL1A1 (collagen type I alpha 1 chain)
- MT2A (metallothionein 2A)
- TMSB10 (thymosin beta 10)
- SPARC (secreted protein acidic and cysteine rich)
- SERPINE1 (serpin family E member 1)
- FN1 (fibronectin 1)
- COL1A2 (collagen type I alpha 2 chain)
- STC1 (stanniocalcin 1)
- TIMP3 (TIMP metallopeptidase inhibitor 3)
- FTL (ferritin light chain)
- RPL35A (ribosomal protein L35a)
- TGFBI (transforming growth factor beta induced)
- TFPI (tissue factor pathway inhibitor)
- CD44 (CD44 molecule (IN blood group))
- LGALS1 (galectin 1)
- S100A9 (S100 calcium binding protein A9)
- TM4SF1 (transmembrane 4 L six family member 1)
- PTMA (prothymosin alpha)
- HLA-B (major histocompatibility complex, class I, B)
- MARCKS (myristoylated alanine rich protein kinase C substrate)
- ACTG1 (actin gamma 1)
- TMEM158 (transmembrane protein 158)
- IER3 (immediate early response 3)
- IGFBP7 (insulin like growth factor binding protein 7)
- B2M (beta-2-microglobulin)
- CALM1 (calmodulin 1)
- RPS8 (ribosomal protein S8)
- INHBA (inhibin subunit beta A)
- IFI6 (interferon alpha inducible protein 6)
- EXT1 (exostosin glycosyltransferase 1)
- RPS19 (ribosomal protein S19)
- RPL8 (ribosomal protein L8)
- TIMP1 (TIMP metallopeptidase inhibitor 1)
- TPT1 (tumor protein, translationally-controlled 1)
- PABPC1 (poly(A) binding protein cytoplasmic 1)
- LTBP1 (latent transforming growth factor beta binding protein 1)
- ITGA2 (integrin subunit alpha 2)
- S100A6 (S100 calcium binding protein A6)
- RPL23 (ribosomal protein L23)
- UQCRB (ubiquinol-cytochrome c reductase binding protein)
- TPM4 (tropomyosin 4)
- PFN1 (profilin 1)
- ZBTB20 (zinc finger and BTB domain containing 20)
- MT1X (metallothionein 1X)
- LDHA (lactate dehydrogenase A)
- SERPINE2 (serpin family E member 2)
- MAP1B (microtubule associated protein 1B)
- RPL34 (ribosomal protein L34)
- KLF6 (KLF transcription factor 6)
- TPI1 (triosephosphate isomerase 1)
- RPL19 (ribosomal protein L19)
- RPL11 (ribosomal protein L11)
- RPL12 (ribosomal protein L12)
- HSP90AA1 (heat shock protein 90 alpha family class A member 1)
- S100A10 (S100 calcium binding protein A10)
- RPL30 (ribosomal protein L30)
- RPLP2 (ribosomal protein lateral stalk subunit P2)
- ALCAM (activated leukocyte cell adhesion molecule)
- CALD1 (caldesmon 1)
- RPS6 (ribosomal protein S6)
- OSMR (oncostatin M receptor)
- DCBLD2 (discoidin, CUB and LCCL domain containing 2)
- SH3BGRL3 (SH3 domain binding glutamate rich protein like 3)
- F3 (coagulation factor III, tissue factor)
- HMGA1 (high mobility group AT-hook 1)
- PAPPA (pappalysin 1)
- RPS24 (ribosomal protein S24)
- EGR1 (early growth response 1)
- RPL32 (ribosomal protein L32)
- RPS13 (ribosomal protein S13)
- GLIS3 (GLIS family zinc finger 3)
- POSTN (periostin)
- IFITM3 (interferon induced transmembrane protein 3)
- NUCKS1 (nuclear casein kinase and cyclin dependent kinase substrate 1)
- EIF1 (eukaryotic translation initiation factor 1)
- RPL28 (ribosomal protein L28)
- ENO1 (enolase 1)
- RPS11 (ribosomal protein S11)
- RACK1 (receptor for activated C kinase 1)
- RPL26 (ribosomal protein L26)
- RPS3 (ribosomal protein S3)
- RPLP1 (ribosomal protein lateral stalk subunit P1)
- DPYD (dihydropyrimidine dehydrogenase)
- RPS21 (ribosomal protein S21)
- RPS5 (ribosomal protein S5)
- VCAN (versican)
- TUBB (tubulin beta class I)
- TOP2A (DNA topoisomerase II alpha)
- LIMS1 (LIM zinc finger domain containing 1)
- RPS14 (ribosomal protein S14)
- PALLD (palladin, cytoskeletal associated protein)
- RPLP0 (ribosomal protein lateral stalk subunit P0)
- RPL36 (ribosomal protein L36)
- VDAC1 (voltage dependent anion channel 1)
- FRMD4A (FERM domain containing 4A)
- RPL18 (ribosomal protein L18)
- PSMA7 (proteasome 20S subunit alpha 7)
- ANXA2 (annexin A2)

Set: Cloxacillin (sodium)_HS-578T
Cloxacillin (sodium) perturbation in HS-578T cell line (Tahoe Therapeutics)
